IKZF1
Homo sapiens, Harmonizome dataset CM4AI KOLF21J CRISPRi Gene Perturbation Atlas

IKAROS family zinc finger 1 (Ikaros). This gene encodes a transcription factor that belongs to the family of zinc-finger DNA-binding proteins associated with chromatin remodeling. The expression of this protein is restricted to the fetal and adult hemo-lymphopoietic system, and it functions as a regulator of lymphocyte differentiation. Several alternatively spliced transcript variants encoding different isoforms have been described for this gene. Most isoforms share a common C-terminal domain, which contains two zinc finger motifs that are required for hetero- or homo-dimerization, and for interactions with other proteins. The isoforms, however, differ in the number of N-terminal zinc finger motifs that bind DNA and in nuclear localization signal presence, resulting in members with and without DNA-binding properties. Only a few isoforms contain the requisite three or more N-terminal zinc motifs that confer high affinity binding to a specific core DNA sequence element in the promoters of target genes. The non-DNA-binding isoforms are largely found in the cytoplasm, and are thought to function as dominant-negative factors. Overexpression of some dominant-negative isoforms have been associated with B-cell malignancies, such as acute lymphoblastic leukemia (ALL). [provided by RefSeq, May 2014] (NCBI Entrez Gene Database, 10320)

Set type: gene perturbation
Association: gene-gene perturbation associations by differential expression of gene A following perturbation of gene B
Measurement: gene expression by RNA-seq

Increased expression (270):
SLC6A13, SLC26A4, PROX2, WDR64, DHRS7C, CTXN2, SUN3, CAPS, ANKRD63, TDRD10, IL40, TEX38, MYH13, CD19, TREH, LHX2, COX8C, PTPN22, PON1, GREP1, LAMB3, CATSPERZ, GAB3, IGFBP7, DCT,
PAX6, EPHB3, XCL1, GLUD2, TNNI1, F7, NUGGC, RGPD4, TRPV6, UBA7, OR2J2, KCNJ5, GFAP, SP7, FOLR3, SMIM5, CD68, STEAP4, NWD1, FOLH1, CCDC87, TWIST1, CTAG2, NPR3, G6PC2,
ANXA2R, CD33, TNFSF4, MAS1, SLC28A3, CLEC5A, TRIM42, ADAT3, TMEM121, IL2RB, ADH7, MPL, MYO1G, CYP27B1, MPP4, PITX3, NOTCH2NLB, TMPRSS7, TTR, ZNF441, GATA2, PNPLA1, DRC5, LRRC73, OOSP1,
RGS21, ABCC12, C1QTNF9B, HBG2, ZNF593OS, SMIM45, CFAP299, GSTT4, TMEM275, FYB1, SQOR, DEFB108B, GIPC3, TCF23, PIWIL1, AP5S1, SERPINA10, NXPE4, SPAM1, SPINK4, PRICKLE4, NANOS2, PGAM4, FGL2, MS4A4E,
UCN, CFHR3, PIWIL3, TMEM236, AMHR2, DSG1, TEX101, MAP1LC3C, RAB44, PVRIG, OSTN, DNASE1L2, EMX2, HS3ST6, AGAP2, PLA2G4D, DMRT1, FCN3, MAGED4B, TSPYL6, DMTN, TCAP, NUTM2A, ADGRF5, POU4F1,
GPR142, SLITRK6, SULT2A1, WFIKKN2, PTHLH, NIPAL4, CTAGE9, CD244, BTNL8, POF1B, CST5, TRIM55, KRT3, SAMD7, AKR7A3, GLYATL3, EBF2, A3GALT2, PCDHGB5, PCDHGB4, KCNA2, CLCA2, CLCA1, CASQ2, RNF148,
OR52I2, ADAM18, KRTAP1-1, CEBPA, GOLGA8T, SLX1A, RP1, MMP12, MMP19, ADGRA1, ASCL1, IL10RA, GALNT15, PRAP1, SLC51B, KRT34, DMRTC1, TAS2R46, CFH, DMRTC2, KCNK15, CLEC2A, MEIOB, SLC49A3, CD70,
SERTM1, UBE2QL1, FOSL2, SCD5, C1orf202, PGF, POC5, SYPL2, TMEM88, ANKRD61, TRIM72, GFY, LRRC66, ATRAID, GNS, PTGER2, BMP3, KCMF1, ZNF557, SLC11A1, ADH1A, PRRG2, NR1D2, SLC35H1, IGSF23,
ZNF396, EHD1, AIMP2, EEF1D, COL7A1, NDN, NEDD8, SNAP29, PDPK1, ELAC1, INTS1, RCBTB1, LIPT1, SLC67A2, RPS6KA5, RGPD2, ERBB4, PCDHB6, TM9SF3, TXNL4A, BAZ1B, AXIN2, ZMIZ1, TMEM59L, CYCS,
CYS1, RRAS2, FGF4, CCDC93, KIAA0319, BZW1, MYO5A, RNPEPL1, FAM114A2, PSME1, LRP10, KDM3A, FMNL1, TBL2, JMJD7, MAPKAPK2, TMEM234, PHKB, CYP2U1, NBR1, SLITRK4, RHOT1, LRRC40, PID1, ZDHHC3,
NCOA3, DNAH14, PPT2, ARFGEF1, H2BC11, SEC63, CWF19L2, SIAH3, LRP3, DBN1, IKZF3, ARHGEF12, ETFB, LMOD1, NCKAP5, SIK3, MTOR, ARPC3, SMCO2, ARHGAP21

Decreased expression (119):
FBXO48, DACT3, RNF222, RNASEL, KCNH4, SLC14A1, ELOVL2, ZNF792, FETUB, FAM167A, GNLY, NXPH3, GNRHR, MYCT1, CARD9, DPPA3, PRDM16, LRRC38, CACNA2D4, PARP15, B3GNT3, CORO6, SPEGNB, MAMDC4, TMEM40,
ASB9, FAM107A, TMPPE, KRT86, TMEM31, MGAM, PLA2G2C, CRYBB3, CLRN1, SAXO4, MAG, CKM, OXTR, CFAP43, CNMD, FAM228B, GOLPH3, RGPD1, LDHD, ACRBP, STAR, GSDMA, HLA-DQB1, DCST2, GALNTL6,
BHLHA15, SLA2, TMF1, CA13, IGFBP5, SYCP3, POLR3G, AMN1, CIB1, ANAPC1, SPATA24, SRRD, NCR1, TTYH2, APLP2, RAPGEF1, PMEL, LAG3, CDK12, JUNB, RETREG3, TUBA8, OXCT2, EDF1, LRRC3B,
IRAK1, ZNF443, GJB7, SLA, C16orf95, TMEM272, OMG, TMEM191C, TCF15, NUCKS1, CSPG4, ZNF586, SGCB, TCP11L2, CRY2, RING1, LRRN2, ARRB2, ZNF189, TMEM115, TBC1D20, C19orf81, TMEM154, DENND5B, SCARB2,
VPS18, SSBP1, RFX5, TRANK1, TP53RK, ZNF732, PLEKHG3, INTS8, LSM5, NAMPT, CCNL2, CAPN12, NAIF1, PEX16, C1orf167, MORN3, RAPH1, CMTR2, MAFG
